Organism: Homo sapiens
Source: Harmonizome dataset Tahoe Therapeutics Tahoe 100M Perturbation Atlas
Set type: drug perturbation
Association: gene-drug perturbation associations by differential expression of gene following drug perturbation
Measurement: gene expression by RNA-seq

Increased expression (100):
- AKAP12 (A-kinase anchoring protein 12)
- GAPDH (glyceraldehyde-3-phosphate dehydrogenase)
- HSP90AA1 (heat shock protein 90 alpha family class A member 1)
- ITPR2 (inositol 1,4,5-trisphosphate receptor type 2)
- THSD4 (thrombospondin type 1 domain containing 4)
- VIM (vimentin)
- EGR1 (early growth response 1)
- GRAMD1B (GRAM domain containing 1B)
- EEF2 (eukaryotic translation elongation factor 2)
- YBX3 (Y-box binding protein 3)
- RAD51B (RAD51 paralog B)
- PDE4D (phosphodiesterase 4D)
- MCL1 (MCL1 apoptosis regulator, BCL2 family member)
- EIF4G3 (eukaryotic translation initiation factor 4 gamma 3)
- SYNE2 (spectrin repeat containing nuclear envelope protein 2)
- HSPA1A (heat shock protein family A (Hsp70) member 1A)
- SMAD3 (SMAD family member 3)
- SHANK2 (SH3 and multiple ankyrin repeat domains 2)
- HMGA2 (high mobility group AT-hook 2)
- TMSB10 (thymosin beta 10)
- MT2A (metallothionein 2A)
- TANC2 (tetratricopeptide repeat, ankyrin repeat and coiled-coil containing 2)
- IGF1R (insulin like growth factor 1 receptor)
- EXOC4 (exocyst complex component 4)
- EGFR (epidermal growth factor receptor)
- IMMP2L (inner mitochondrial membrane peptidase subunit 2)
- RPL11 (ribosomal protein L11)
- HSP90AB1 (heat shock protein 90 alpha family class B member 1)
- PRKCE (protein kinase C epsilon)
- RABGAP1L (RAB GTPase activating protein 1 like)
- RIMS2 (regulating synaptic membrane exocytosis 2)
- RNF213 (ring finger protein 213)
- AFF3 (ALF transcription elongation factor 3)
- ACTG1 (actin gamma 1)
- WWOX (WW domain containing oxidoreductase)
- ERC1 (ELKS/RAB6-interacting/CAST family member 1)
- TPM2 (tropomyosin 2)
- HLA-B (major histocompatibility complex, class I, B)
- EIF2AK2 (eukaryotic translation initiation factor 2 alpha kinase 2)
- RPS3 (ribosomal protein S3)
- MTHFD1L (methylenetetrahydrofolate dehydrogenase (NADP+ dependent) 1 like)
- PITPNC1 (phosphatidylinositol transfer protein cytoplasmic 1)
- HERC4 (HECT and RLD domain containing E3 ubiquitin protein ligase 4)
- PFN1 (profilin 1)
- RPS4X (ribosomal protein S4 X-linked)
- SFPQ (splicing factor proline and glutamine rich)
- DOCK5 (dedicator of cytokinesis 5)
- R3HDM2 (R3H domain containing 2)
- FMNL2 (formin like 2)
- EIF4A1 (eukaryotic translation initiation factor 4A1)
- RPL37 (ribosomal protein L37)
- SEMA3C (semaphorin 3C)
- RPS27 (ribosomal protein S27)
- PMEPA1 (prostate transmembrane protein, androgen induced 1)
- OSMR (oncostatin M receptor)
- PTPRF (protein tyrosine phosphatase receptor type F)
- NHS (NHS actin remodeling regulator)
- POLR2A (RNA polymerase II subunit A)
- RPL37A (ribosomal protein L37a)
- ZNFX1 (zinc finger NFX1-type containing 1)
- KTN1 (kinectin 1)
- SRRM2 (serine/arginine repetitive matrix 2)
- RPL8 (ribosomal protein L8)
- IFI6 (interferon alpha inducible protein 6)
- LOC102724023 (glutamine amidotransferase class 1 domain containing 3B)
- BASP1 (brain abundant membrane attached signal protein 1)
- SLC38A2 (solute carrier family 38 member 2)
- KCNMA1 (potassium calcium-activated channel subfamily M alpha 1)
- ZSWIM6 (zinc finger SWIM-type containing 6)
- EPAS1 (endothelial PAS domain protein 1)
- NACA (nascent polypeptide associated complex subunit alpha)
- ZBTB20 (zinc finger and BTB domain containing 20)
- PDE10A (phosphodiesterase 10A)
- SHB (SH2 domain containing adaptor protein B)
- BPTF (bromodomain PHD finger transcription factor)
- HDGF (heparin binding growth factor)
- HELZ2 (helicase with zinc finger 2)
- TCIM (transcriptional and immune response regulator)
- PRH1 (proline rich protein HaeIII subfamily 1)
- ATXN1 (ataxin 1)
- NTSR1 (neurotensin receptor 1)
- RAB7A (RAB7A, member RAS oncogene family)
- TPI1 (triosephosphate isomerase 1)
- RYR3 (ryanodine receptor 3)
- FTL (ferritin light chain)
- PTPRN2 (protein tyrosine phosphatase receptor type N2)
- ETV6 (ETS variant transcription factor 6)
- RPL26 (ribosomal protein L26)
- RPL28 (ribosomal protein L28)
- MCTP1 (multiple C2 and transmembrane domain containing 1)
- DCAF8 (DDB1 and CUL4 associated factor 8)
- THADA (THADA armadillo repeat containing)
- RPL23 (ribosomal protein L23)
- RPL35 (ribosomal protein L35)
- RPS8 (ribosomal protein S8)
- ANKS1B (ankyrin repeat and sterile alpha motif domain containing 1B)
- FNDC3B (fibronectin type III domain containing 3B)
- HSPA8 (heat shock protein family A (Hsp70) member 8)
- PABPC1 (poly(A) binding protein cytoplasmic 1)
- RPL5 (ribosomal protein L5)

Decreased expression (100):
TFPI2, HSPA5, TXNRD1, HSP90B1, XPO1, CCND2, KDM3A, NPM1, CALM2, RBM39, RTN4, CLTC, SLC2A3, ERRFI1, CAPZA1, HNRNPU, NIPBL, HNRNPA2B1, ACTR2, CANX, RAB10, PPP2R5E, STK4, MORF4L2, GOLT1B,
PHIP, PUM2, SRPK1, SPAG9, BRWD3, WNK1, OGA, MARCHF6, SMCHD1, PREPL, GOLGA4, NOP58, PPP3R1, HIF1A, ZNF207, NUFIP2, LRPPRC, NAMPT, HNRNPK, SLC25A36, RECQL, PTGES3, ANLN, ZFR, TAOK1,
CAMTA1, GFPT1, TEAD1, YES1, COPB2, TNPO3, RPL6, CCT4, PTMA, SSR1, CSNK1A1, ETNK1, UBE2H, SINHCAF, UBQLN1, ZFC3H1, RPS2, PJA2, KMT2E, BIRC6, ARFGEF2, EEF1A1, AFF4, GARS1, SRP72,
CEP95, TFG, RAB1A, EIF4G2, LUC7L2, ZNF292, ZNF217, GNAI3, CCT8, PPP2R2A, PPFIA1, PDIA6, TRPC4AP, CDC27, TNRC6A, ZFAND3, NUP58, PPME1, HELZ, KCMF1, TAF1D, OLA1, NUP153, RLF, IMMT

Gene set: Hydroxyfasudil_NCI-H23
Hydroxyfasudil perturbation in NCI-H23 cell line (Tahoe Therapeutics)
